Organism: Homo sapiens
Source: Enrichr library RummaGEO DrugPerturbations 2025
Set type: genes differentially expressed after treatment with a drug or compound
Resource: https://rummageo.com/

Up-regulated or higher (296):
ABCA1, ABCC8, ACAD11, ACTA2, ACTL6B, ADAMTS14, ADGRB2, ADRB2, AEN, AFF3, AGRN, AGXT2, ALDH2, ANKRD36, ANKRD36C, APOBEC3C, APOBEC3H, ARC, ARHGEF3, ASCC3, ASTN2, ATF3, ATOH1, ATP1B2, ATP9A,
BAIAP2, BAX, BBC3, BLOC1S2, BMPR1B, BRINP2, BTG1, BTNL9, C11orf96, C1D, CACNA2D3, CARD10, CCNG1, CD300A, CD38, CD70, CDC50A, CDKN1C, CDPF1, CEL, CEP152, CFAP54, CFAP57, CHI3L2, CHRDL2,
CHSY3, CIMIP2A, CITED2, CLDN1, CLDN10, CNKSR3, COL5A1, COLEC10, CRIP3, CRISPLD2, CSKMT, CYGB, CYP11A1, CYP4F3, DDB2, DENND2B, DENND2D, DEUP1, DHRS3, DKK1, DLGAP3, DRAM1, DSG1, DTX1, DUSP5,
EDA2R, EGR1, EGR3, ENC1, EPAS1, ESR1, EVL, EZH1, F2R, FAM13C, FAM169A, FAM90A23, FASN, FBXO22, FBXO32, FCRL5, FDXR, FER1L6, FOS, FOSB, FOXA2, FOXN3, FOXN4, FRMD4A, FSCN1,
GADD45A, GADD45B, GADD45G, GAL3ST4, GBP4, GIMAP5, GOLGA8M, GPR85, GPX1, GRM8, H3-7, HEMK1, HES4, HEXIM1, HEY1, HNF1B, HOXA4, HSPA1B, HSPA2, ICOS, ID1, ID2, IER2, IER3, IER5,
IER5L, IGF1R, IL20RA, INKA2, IRS2, JSRP1, JUN, KALRN, KCNQ2, KIR2DL4, KITLG, KLF4, LENG8, LHX8, LIF, LOC102724023, LONP1, LONRF2, LPA, LPAR6, LRFN2, LRRC15, LRRK1, LRTM2, LTBR,
LZTFL1, MACF1, MAFA, MAFB, MAMDC4, MAP4K4, MAPK10, MAPK8, MAST4, MDM2, MICAL2, MISP, MOGAT3, MORN5, MPO, MUC3B, MUSK, MYLIP, MYO15B, NBPF6, NDRG1, NDUFAF6, NECAB2, NFILZ, NOPCHAP1,
NOTCH1, NOTCH3, NPPC, NPY5R, NR4A3, NRARP, OLIG1, OR4C12, OR4F17, OR52N4, OR5AS1, OR6A2, OTOP1, PALMD, PAX6, PCDH8, PCSK5, PDE4DIP, PDGFC, PDLIM1, PHLDA3, PHPT1, PKD2L1, PLAC8, PLEKHH3,
PLK2, PLK3, PMAIP1, PNLIPRP1, POLH, POU3F1, PPP1R15A, PRAG1, PRKAB1, PRKCA, PRKX, PRMT7, PRR5, PSG11, PSG2, PTGER3, PTGER4, PYHIN1, RASD1, RCBTB2, RDH10, RFX8, RGMA, RGPD1, RGPD3,
RGPD5, RGS16, RGS2, RHOB, RHOC, RHOD, RNF19B, RNF213, RPS19, RPS27L, SCRT2, SDC2, SDK2, SEC31B, SEL1L3, SEMA7A, SEPTIN4, SERPINE1, SESN1, SGK1, SGPP2, SHISAL1, SLC13A1, SLC15A3, SLC22A6,
SLC2A3, SLC35F3, SLC38A1, SLC7A6, SLFN12L, SNAI1, SOHLH1, SORL1, SOX18, SRSF5, STK17A, SULF2, SULT1B1, SULT1C3, TAF11L10, TAF11L7, TAMALIN, TANC1, TANC2, TIGAR, TM7SF3, TNF, TNFRSF10B, TNFSF4, TNFSF8,
TNFSF9, TOB1, TP53INP1, TPBGL, TREML1, TRIAP1, TRIM22, TRNP1, TYR, UTRN, VCAN, VWCE, WNT3A, XPC, ZFP36, ZIC4, ZMAT3, ZNF385A, ZNF703, ZNF793, ZNF804A

Down-regulated or lower (1000):
SMC1A, SERBP1, TNPO3, TUBA1C, EPHX2, VPS72, POLR1B, SMIM44, BUB1, NPM1, SSNA1, WDR6, FADS2, XPO1, TSC2, TK1, GRINA, SLC25A5, DDX24, CXCR4, SHMT2, PEX5, TRIM25, KDM3B, MAGED1,
PFKP, CNOT1, THYN1, PTMA, ARHGAP30, NSUN5, EIF3C, BAG6, SLC25A15, MCRS1, EXOC7, SH3BGRL3, TNPO2, SIPA1, PICALM, FOXK2, IMPDH1, YBX1, GALNT2, COPG1, ANKRD27, CS, ZMIZ1, HNRNPC, RAB35,
PNRC2, BRI3BP, HSP90AB1, PTGES3, BANF1, PPP6R1, GORASP2, RRP7A, S1PR3, POM121, SLC25A3, HJURP, ACD, PRC1, PRDX2, HNRNPK, CCT8, MLEC, TOX, NPPC, SREBF2, CHD3, COPA, CLUH, PRKDC,
TCF20, ASDURF, EIF3L, WEE1, FEN1, PFAS, BET1L, NACC1, EEF1G, IRF2BPL, MBNL3, TBC1D9B, XRCC6, ARF1, RNASEH2A, PKN3, DYNLL1, PLK1, RTL10, SNU13, TAGLN2, RALY, CAPNS1, RRM2, TXN2,
UCK2, ULK1, MRPL43, CD4, ZNF672, RCN1, EIF3A, CCDC86, AP2B1, MRPS34, TTK, EPHB6, RFWD3, EHMT2, PIH1D1, SYNGR2, FLII, PSMA5, LRRC8A, CALM2, APEH, SGTA, DHDDS, USP5, STMN3,
GLCCI1, PSMC3, HLA-A, EIF4G1, CENPB, H2BC15, CTBP1, IPO5, RBM42, HMGB2, ABLIM1, CENPO, PSME3, PAIP2, MLLT11, CENPV, PCBP1, NARS1, KIAA2013, LSM14B, GRB2, PTOV1, CERS2, CHD8, PSMF1,
DCXR, ESPL1, ITGB2, HAUS7, REC8, PKN1, RNPS1, IKZF3, NUP214, CHMP4B, PHRF1, GIT1, RCSD1, DPF2, RIPK4, SRFBP1, PRKCB, RBBP4, COASY, TMX1, SRSF6, UBB, TRAF7, GPAA1, U2AF2,
PXYLP1, MTHFD2, PKM, GOLT1A, SUPT4H1, ABL1, RHOG, SETD1B, TPX2, CERK, MRPS2, SSBP3, MARS1, UBE2N, RAB5C, YARS1, ADSL, SIK2, DBN1, ETS1, PROSER1, ANXA6, FAM193A, NRDC, MEA1,
GNB1, CPSF1, RASGRP2, TCF7, NHERF1, ZBED4, DIDO1, KANSL3, RANGAP1, NCOR2, TOMM70, MRTO4, RAD21, PRPF38B, POC1A, GLYR1, RBMX, CTCF, SREBF1, ZC3H15, NOP56, CDK9, PRR11, TCF7L1, UBE2S,
GDI1, STOML2, INTS14, KIF20B, ST13, NUP62, DDX27, SLC1A4, ILRUN, CRKL, GOLGA3, MAT2A, PHC2, QSER1, IL2RG, STT3A, TAOK2, TOPBP1, PIK3R3, EEF1D, PRPF6, ALKBH5, BIRC2, FLNA, GTF2F1,
KCNAB2, SNRPA, TRA2B, TDRKH, CCT5, TIMELESS, ICMT, PDE7A, ERAP1, DNAAF5, ACLY, SBF1, PI4KA, RTF2, RBM10, HSP90AA1, ALDH1A2, PSMA6, YWHAQ, GUCD1, PIP4K2B, ABCC5, EZR, NUP160, EIF3D,
RPRD1B, RPUSD1, SNX17, THOP1, CGGBP1, H2AZ2, ATP13A2, PKP4, CDC37, CBFA2T3, ATP8A2, IDH3G, H2AC11, SAMD1, PRKCSH, VAT1, HCFC1, DCAF7, MTMR1, GLUL, SLC25A39, PGAM5, PPP1CA, TBC1D10B, NUP155,
CAND1, HDAC1, SLC7A1, RRM1, SNRNP200, TUBB, IMPDH2, TOMM5, DHX9, UBA1, P4HB, SCN3A, ADD1, ARFGAP1, CSNK2B, SPTAN1, SEPHS1, ZC3H7B, CHTF8, ADGRG1, RPN2, OSBP, TTC7A, XPOT, RPN1,
STARD7, MEPCE, PAICS, LCK, NUCKS1, SEH1L, HBS1L, EWSR1, INCENP, SALL2, PPA1, DAXX, MYO1B, USF2, AKT2, CNOT9, PSMB4, OAZ1, PSMD3, PSMD8, TMEM248, MCM7, TLN1, INTS1, PATZ1,
PSMD4, GSK3A, TAF6, MDH2, MAFG, TNFRSF1A, SMARCC2, EIF3B, TMEM131L, FARSA, GNL1, BLTP2, POLD1, CLASP1, SLC39A9, COPS3, ARHGEF18, MTCH2, KIF22, AURKB, GRAP2, RPS6, TRIM28, MAP3K11, ACTG1,
PRELID3B, WNK1, BOP1, ARID1A, PAF1, PITPNA, USP22, ATP5F1B, SCD, KPNA2, UBE2D3, EIF4H, NIFK, PTK7, UQCRFS1, RASSF2, COPS6, TSPAN5, PTPN3, TMEM201, CLK3, VCP, POLR1A, ZNF423, PTPRC,
SIAH2, GRK2, GANAB, JADE2, DHCR24, EDEM1, BIRC5, PABPC1, MSN, PIK3C2B, AHSA1, RRP1B, TSPAN7, ZMYND19, NRROS, NMT1, ARID1B, IARS1, ABTB3, PTPN7, NFYA, FNBP1, ABCD3, ARHGEF2, CDK4,
PSME2, ELP5, SLC25A21, SHKBP1, DDB1, HNRNPA0, DNAJA1, KDM5C, LONP1, CD59, RNASE1, TP53, ARHGDIB, KARS1, ENTREP3, GEMIN4, CD8A, TRIP13, CKS2, SEPTIN9, ZMYM4, PTPRA, VDAC2, ALDH18A1, PRKAR1A,
FOXM1, CNOT3, DHX8, POLD2, MYBL2, USP11, ZNF207, ATP5MC3, HUWE1, CCT4, MAPK14, GLRX5, H2AZ1, SAFB, EIF2AK1, SCAP, APEX2, LSM4, POTEF, PSMC4, SMU1, LBR, CDKN2C, HGH1, MIDEAS,
ERGIC1, KCNJ4, RGS14, ATP1A4, FIBP, NOLC1, FAM53B, ERVH48-1, YWHAB, ZC3H18, SAP130, SRP72, RCAN1, DAND5, PPP2R1A, MYO1G, NONO, POLR2C, IL17RA, PSMD13, MYH9, TOX4, DHX15, HSPA8, MLF2,
EIF3I, POLRMT, CDK2AP2, MAP7D1, RBM14-RBM4, FKBP8, MAD2L1, PRPF31, PSMD2, DIAPH1, CCNF, HIPK1, GNAS, SUPT16H, PGK1, PPP2CA, NUP58, LOC112694756, EFTUD2, HNRNPD, CALR, POLDIP3, TTLL12, VDAC1, MAPRE2,
FKBP4, WDR82, H2AC4, POLGARF, XPO5, RGS10, XPO7, GPX4, UBR7, SRSF1, MCM4, RBM8A, UBL5, CDC25B, ATP8B2, SNRPD2, IDH2, RNF40, PRPF19, KIF4A, H4C15, PITPNM1, PSMB1, HDGF, UQCRC1,
USP39, CD81, IKZF1, RASA3, PRDX3, SPTBN1, UHRF1, MAPK1, NSD2, CSK, RUNX1, COX6A1, JPT2, NUDCD3, PTPRCAP, ZNF689, BUB1B, CBLL1, UBE2L6, UBE2R2, POLD3, DAZAP1, GNL3, TXNDC12, MMP12,
GLE1, ATF5, NCAPD3, PSMB6, NPR2, CCT7, POMK, NUMA1, ARHGDIA, CDKN3, LDHA, SMARCD2, NOSIP, PHGDH, MFN2, AP1G1, CEP104, PRPF8, DOCK8, H2BC5, ALYREF, SMG5, MAFK, FLNB, FBXL19,
GHITM, NEDD1, SETD1A, LARP1, CPSF6, THRAP3, CCAR2, KEAP1, GSR, TKT, MARCHF7, SSBP2, CHERP, NASP, MAZ, E2F4, XRN2, MMADHC, MZT2B, CCNI, POGZ, RCC2, CHTOP, LY6E, DYNC1H1,
PIK3R5, AGPAT1, WDR5, YWHAG, HSPB1, TOMM34, TENM1, SMARCA4, PHF19, HNRNPUL1, TMEM123, GSE1, FTH1, TLE3, ATP5F1C, GART, SRRT, SATB1, TMEM109, SART1, MED12, UBA52, NDUFS1, LMNB2, SLC25A1,
DHX40, ZNF148, NFE2L1, SF3A1, CAPZA1, MYB, SMIM24, RNF20, GNPDA1, MCM6, STIM1, TSPYL4, YWHAE, UBN1, ECI2, ESYT1, RAB43, TSR1, HMGA1, ZDHHC5, PTTG1IP, SLC7A5, EDF1, CBX2, GRK6,
CXXC5, MBD6, SMARCC1, SLC1A5, BAZ1B, NRBP1, HAT1, MRPL9, NPRL3, HSPA9, H2BC3, EIF4A1, RBM23, LONP2, CALM3, MTSS2, PUF60, COPZ1, ACIN1, ARL4C, GRID1, KHDRBS1, NCKAP1L, SF3B3, FMNL1,
LMNB1, UBTF, TIMM13, SRPK2, NUP98, SLC43A2, SRPRA, CORO1C, YLPM1, CCT2, MELK, TMBIM6, GALNT15, EBNA1BP2, AEBP1, NCAPD2, POLR2A, MRPL51, SNRPN, ARF3, NDUFS3, NUP210, E2F2, ESS2, MYD88,
CHAF1A, TRUB2, HDAC2, PIM3, DROSHA, RNF4, SH2D3C, FANCI, SSRP1, TAL1, KIF20A, ACTR3, VPS26B, SLF2, PRMT5, HNRNPL, ARCN1, HYOU1, WBP11, USP32, PSMA4, TPI1, CD99, TFDP2, ATP5F1A,
KLF13, MORF4L1, SND1, TCFL5, GRK3, SUMO2, RORC, FBXL14, PRMT1, RXRB, VEZF1, MCM10, SRF, ANO6, UBAP2L, BCL11B, POLE, H2AC14, DDX23, HNRNPR, MAD2L2, HNRNPF, SNRNP40, PTPRK, SNX3,
CAPN1, AKT1, ELAC2, EIF1AD, POLR2B, AFF1, AGPAT5, BTBD2, SLIT3, UBA2, EEF2, GCN1, SORD, NACA, DHCR7, UPF1, CDCA5, ATP1B3, UNC45A, SPAG5, IPO9, DOCK2, CCNA2, GABARAP, NUP188,
USF1, DNTT, DYNLRB1, TMEM214, GOT2, SET, NCAPH, RBBP7, APRT, SNRPB, IKBKG, DNMT3A, ACSF3, LETM1, CYRIB, CCT6A, MKI67, PTBP1, PFN1, CCNB1, PPDPF, MYL6, H2BC18, SAE1, URM1,
FASN, POLR2E, LGALS3BP, RCOR1, HNRNPM, ELOB, UGT3A2, MCM5, CHCHD4, TRIM8, DNMT3B, SMAP2, TIMP2, HNRNPH3, EIF5AL1, HS6ST1, NDUFB11, UBE2I, ILF2, PGAM4, ANKRD17, EEF1A1, VDAC3, ENO1, CDR2,
ANXA11, SEPHS2, RAI1, MED14, PXDN, CPT1A, CHMP7, ATIC, M6PR, JRK, SEC13, PPP4C, ACO2, AARS1, PDHA1, KDM1A, STAT5B, WDR1, SUV39H1, FZR1, LDLR, LDHB, GM2A, ASXL1, SLBP,
RAC2, TOMM40, CORO1A, DNMT1, TLE5, PCBP2, ELOVL1, CAPRIN1, PIP4K2A, TCP1, MUSK, CPSF7, CHD4, BAHCC1, ATP6V0C, GAPVD1, ATXN7L3, CKS1B, CASP2, CTDSP2, PSMD11, SDCBP, PIEZO1, XPO6, PPM1G,
MFAP4, VAMP8, DNAJC5, COX6B1, RRP8, ARID2, AP2M1, IDH1, HCLS1, HIRA, LIME1, UNC119B, PRDX1, SERP1, RASGRP1, XRCC5, YTHDF2, TGFB1, SMPD4, PPP1R16A, H2BC4, TSPYL1, HMGN2, CD247, MCM3,
LPXN, LLGL1, WASF2, FAM111B, NME2, PUM2, EIF4G2, HNRNPA1, HNRNPA2B1, PPIF, TADA1, VTA1, CLPTM1L, NCLN, MADD, KPNB1, RPL12, NAT10, UNG, ZBED1, FCF1, SV2A, PHB1, SLC41A1, HSPD1,
MTHFD1, CSNK1A1, ZMYM3, ARL2, BRF2, KCNN4, RAG1, DPYSL2, PSMA1, SPNS1, H3C7, MFNG, PLP2, HADH, GARS1, METAP1, HNRNPU, STAG2, PTPN11, WAC, ATAD3A, DPP3, COLGALT1, STK4, NFATC3,
H2BC14, POLR2D, PDCD11, PSME1, SLC3A2, PPME1, AP1B1, STIP1, RCC1, CENPN, FAM111A, TECR, H2BC13, CAMKK2, RAN, LEF1, ITGA4, ZWINT, TCF12, BCL2L1, CCT3, OGFR, NPB, HDLBP, TALDO1

Gene list: GSE240444 2 V 3 IDASANUTLIN HUMAN
Study: GSE240444
